# ZNF479

Organism: Homo sapiens
Source: CM4AI KOLF21J CRISPRi Gene Perturbation Atlas, Harmonizome

Up-regulated genes (276):
ABCD2, ABCG5, ADAD2, ALPG, ANKRD55, APLNR, APOC2, APOD, APOH, AQP7, ASB12, ASCL3, BOLA2, BOLA2B, BUD13, C11orf58, C11orf71, C11orf87, C11orf97, C22orf39, C2orf15, C6, C6orf58, C9orf153, CA5A,
CAPSL, CCDC150, CCDC60, CCL25, CCL27, CCL3L3, CCN5, CCT6B, CD99, CELF3, CEMP1, CERS5, CETN3, CFAP184, CFAP99, CGA, CHAT, CKM, CLEC12A, CLYBL, CNDP1, CNTF, CNTNAP4, COQ3, COQ4,
COX8C, CPA3, CPED1, CRYAA, CSTL1, CTXN1, CTXN2, CUTA, CXCL13, CYP2C19, CYP4B1, CYSRT1, DAGLA, DAZAP1, DBX2, DEFB134, DGAT2L6, DIRAS2, DMP1, DNAAF6, DNMBP, DRD4, DUOXA1, DYNLRB2, EBI3,
EEF1AKMT1, EHF, ELFN2, EPHA10, EPM2AIP1, EPPIN, ETFRF1, ETV2, F5, FAM184B, FCRL2, FFAR4, FGF7, FGR, FLII, FPR2, FSCN2, GABRA6, GALR2, GARIN1A, GCNT7, GDF10, GKAP1, GKN2, GNA15,
GOLGA8J, GPATCH3, GPR6, GPR85, GRHL1, GSDMA, GSPT2, GYPA, H2AC18, H2BC7, HAMP, HMGB2, HSDL2, HYAL2, ICAM5, IFIT1B, IFIT2, IHH, IL16, IL31RA, ISOC2, ITGA10, ITGAL, ITPKA, KCNH5,
KCNK9, KLHDC8A, KLHL35, KLHL5, KPNB1, KRT12, KRT17, KRT3, LBHD2, LIMS3, LOC124904411, LYRM1, MAEL, MAGEB1, MBD1, MLKL, MLN, MNX1, MOGAT3, MOV10L1, MPND, MRPS18C, MTMR6, MTNR1B, MUC13,
MUC15, MUC20, MXRA8, MYEOV, MYL10, MYL3, MYL4, MYO1G, MYOC, NCKAP1L, NDUFA13, NFKBIA, NOTUM, NPIPB8, NPM3, NPR3, NTRK2, NUDT5, NXPH3, NYX, ODAPH, OLAH, OR2A7, OR2L2, OR8B3,
P2RX2, P2RX3, P2RY6, PCCB, PCDH10, PCDHGA11, PDE4B, PIK3CG, PKHD1L1, PLAAT2, PLEK, PLGLB1, PNOC, POLR3H, POU3F2, PPIAL4G, PPP1R3G, PRICKLE4, PRR27, PRRT1B, PRRT3, PRSS33, PRSS37, PTGDR2, PTGS1,
QKI, RAET1E, REG1A, RFX6, RIN1, RIPPLY2, RNF144B, RNF17, ROPN1L, RPL32, RPL41, RPS8, RSPH4A, S100G, SAMD11, SCGB2A1, SCIMP, SDHAF3, SDHAF4, SDR9C7, SDSL, SEMA5A, SET, SFTPB, SLC22A8,
SLC35D2, SLC39A12, SLC46A2, SLC6A18, SLCO1C1, SNAPC1, SNRPF, SOX18, SP100, SPACDR, SPINK14, SPRR2B, SPRR2E, SRMS, SYCP2, TAT, TATDN1, TBC1D28, TCF21, TENT2, TENT5B, TINAG, TJP2, TM2D1, TMEM255A,
TMIGD2, TMPRSS15, TMSB10, TPBGL, TPTE, TRIM55, TRIM72, TRIM74, TRPV3, TRPV5, TTC16, TUBA3D, TXNDC2, UBE2K, UBE2U, UBXN10, UGP2, USP19, VCAM1, VN1R2, WNK4, WNT7B, XDH, ZFP92, ZNF251,
ZNF726
